Organism: Homo sapiens
Source: Harmonizome dataset CMAP Signatures of Differentially Expressed Genes for Small Molecules
Set type: small molecule perturbation
Association: gene-small molecule associations by differential expression of gene following small molecule perturbation
Measurement: gene expression by microarray

Increased expression (100):
A4GALT, ABAT, ABCG1, ADGRB2, AGTR1, APAF1, AQP3, ARG2, BMP4, C1orf116, CA12, CCN1, CDK5R2, CDKN1A, CEND1, CHN2, CITED1, CLTCL1, CNTNAP2, COBL, CORO1A, CPM, CREB5, CRYBG2, CTH,
CXCR4, CYTH3, DENND3, DIPK1A, DNAJC12, DUSP5, EDN1, EFHC2, EFNA3, EGR2, ENOX1, ETV1, FABP4, FYN, GIPR, GOLGA8A, GPRC5B, GSN, GUCY1B1, HAP1, HOXA1, IL1RAP, IL1RN, KCNJ2, KIF5C,
KMO, KMT2A, LIFR, LILRA4, LYST, MAP2, MAPRE2, MDM2, MERTK, MTCP1, NEAT1, NR4A2, PCDH17, PDGFRA, PELI2, PGLYRP1, PI4K2A, PIK3R3, PKP2, PLPPR4, PRPH, PTGER1, PTGER2, RAI2, RETREG1,
RGCC, RGL1, RGS4, RND1, RRAGD, RSPH14, SERPINI1, SH3GL3, SIRT4, SIT1, SLC30A1, SOSTDC1, SRGAP3, SSBP2, ST3GAL5, STAT4, STC1, SYT1, TAGLN3, TMEM47, TNIK, TUBB2B, TUFT1, USP2, VWA5A

Decreased expression (100):
- ADNP (activity dependent neuroprotector homeobox)
- ALG12 (ALG12 alpha-1,6-mannosyltransferase)
- ALPK1 (alpha kinase 1)
- AP5S1 (adaptor related protein complex 5 subunit sigma 1)
- ARSJ (arylsulfatase family member J)
- ASPSCR1 (ASPSCR1 tether for SLC2A4, UBX domain containing)
- BCAR3 (BCAR3 adaptor protein, NSP family member)
- CAND2 (cullin associated and neddylation dissociated 2 (putative))
- CASD1 (CAS1 domain sialic acid O acetyltransferase 1)
- CBR3 (carbonyl reductase 3)
- CHKB (choline kinase beta)
- CIAO3 (cytosolic iron-sulfur assembly component 3)
- CLCF1 (cardiotrophin like cytokine factor 1)
- CTCF (CCCTC-binding factor)
- CTDSP1 (CTD small phosphatase 1)
- CUL1 (cullin 1)
- DDX31 (DEAD-box helicase 31)
- DENND4B (DENN domain containing 4B)
- DHX35 (DEAH-box helicase 35)
- ERMAP (erythroblast membrane associated protein (Scianna blood group))
- EXOSC10 (exosome component 10)
- FAIM (Fas apoptotic inhibitory molecule)
- FJX1 (four-jointed box kinase 1)
- FST (follistatin)
- GABPB1 (GA binding protein transcription factor subunit beta 1)
- GLS2 (glutaminase 2)
- GMEB1 (glucocorticoid modulatory element binding protein 1)
- GNA14 (G protein subunit alpha 14)
- HAS2 (hyaluronan synthase 2)
- HIRIP3 (HIRA interacting protein 3)
- HMGA2 (high mobility group AT-hook 2)
- INHBB (inhibin subunit beta B)
- INPP5E (inositol polyphosphate-5-phosphatase E)
- KAT6B (lysine acetyltransferase 6B)
- KAT7 (lysine acetyltransferase 7)
- KBTBD4 (kelch repeat and BTB domain containing 4)
- KCTD7 (potassium channel tetramerization domain containing 7)
- KEAP1 (kelch like ECH associated protein 1)
- KLF11 (KLF transcription factor 11)
- KMT5B (lysine methyltransferase 5B)
- LANCL2 (LanC like glutathione S-transferase 2)
- LHPP (phospholysine phosphohistidine inorganic pyrophosphate phosphatase)
- LIF (LIF interleukin 6 family cytokine)
- LMNB1 (lamin B1)
- LRFN4 (leucine rich repeat and fibronectin type III domain containing 4)
- LUC7L2 (LUC7 like 2, pre-mRNA splicing factor)
- LY6G5C (lymphocyte antigen 6 family member G5C)
- LYRM9 (LYR motif containing 9)
- MAGEF1 (MAGE family member F1)
- MAP3K6 (mitogen-activated protein kinase kinase kinase 6)
- ME3 (malic enzyme 3)
- MEPCE (methylphosphate capping enzyme)
- MISP (mitotic spindle positioning)
- MPP3 (MAGUK p55 scaffold protein 3)
- MYL5 (myosin light chain 5)
- NMI (N-myc and STAT interactor)
- NSD1 (nuclear receptor binding SET domain protein 1)
- OVGP1 (oviductal glycoprotein 1)
- P2RY6 (pyrimidinergic receptor P2Y6)
- PCNT (pericentrin)
- PHF11 (PHD finger protein 11)
- PPP4R3B (protein phosphatase 4 regulatory subunit 3B)
- PPRC1 (PPARG related coactivator 1)
- PTPN9 (protein tyrosine phosphatase non-receptor type 9)
- RABL3 (RAB, member of RAS oncogene family like 3)
- RIGI (RNA sensor RIG-I)
- RIN2 (Ras and Rab interactor 2)
- SCAF8 (SR-related CTD associated factor 8)
- SCO2 (synthesis of cytochrome C oxidase 2)
- SERPINH1 (serpin family H member 1)
- SETD1B (SET domain containing 1B, histone lysine methyltransferase)
- SH2D4A (SH2 domain containing 4A)
- SLC12A8 (solute carrier family 12 member 8)
- SLC9A2 (solute carrier family 9 member A2)
- SMAGP (small cell adhesion glycoprotein)
- SNUPN (snurportin 1)
- SRSF4 (serine and arginine rich splicing factor 4)
- STAG1 (STAG1 cohesin complex component)
- STXBP3 (syntaxin binding protein 3)
- SUV39H1 (SUV39H1 histone lysine methyltransferase)
- TARBP2 (TARBP2 subunit of RISC loading complex)
- TENM4 (teneurin transmembrane protein 4)
- TGFB1I1 (transforming growth factor beta 1 induced transcript 1)
- TLCD3A (TLC domain containing 3A)
- TMEM268 (transmembrane protein 268)
- TMEM53 (transmembrane protein 53)
- TOR4A (torsin family 4 member A)
- TRIB3 (tribbles pseudokinase 3)
- TRMT2A (tRNA methyltransferase 2A)
- UBTF (upstream binding transcription factor)
- UNKL (unk like zinc finger)
- USP21 (ubiquitin specific peptidase 21)
- VEGFC (vascular endothelial growth factor C)
- WDR6 (WD repeat domain 6)
- WDR74 (WD repeat domain 74)
- YJU2 (YJU2 splicing factor homolog)
- ZBED1 (zinc finger BED-type containing 1)
- ZBTB3 (zinc finger and BTB domain containing 3)
- ZNF804A (zinc finger protein 804A)
- ZZZ3 (zinc finger ZZ-type containing 3)

Set: trichostatin A-6671
